# CPC019 PC3 24H-BRD-K31856043-10.0

Organism: Homo sapiens
Source: Enrichr library LINCS L1000 Chem Pert
Set type: genes differentially expressed after treatment with a drug or compound
Resource: https://clue.io/

Up-regulated or higher (71):
ABI2, ABI3BP, ACSF2, AKT1, AMDHD2, ANK1, ANKRD26, APOBEC3B, APOE, ARID1A, ASRGL1, ATF1, BAX, BCR, C5, CASKIN2, CCDC144A, CCND2, CDHR1, CDKN2D, CLDN7, CREB1, CREM, CTRB2, CYP2R1,
CYP2W1, EDA, EHD3, ERLIN1, ETV2, FOXC2, GALR2, GAPDH, HNRNPH3, IRS4, MCTP1, NEUROG3, NOS3, NQO2, NRP2, PDE6G, PHKB, PKP3, PLSCR2, PLXDC1, PLXNA1, PODXL, POLR3F, PPP2R5D, PTPRC,
RFPL2, RFX1, RTN3, SEC63, SLC22A1, SLC25A4, SLC29A1, SLC30A10, SMC1A, SNCA, SOD2, SPINK2, SPPL2B, SQLE, SRC, SSTR3, TANK, TATDN2, TP53, TRPM3, WASHC3

Down-regulated or lower (63):
ACTB, ACTR5, ADAM3A, ADAM5, ADGRE3, ALDH9A1, ALDOA, AMH, ANK1, ANKRD36BP2, ARL1, ASB1, ATG4B, ATP5MG, ATP6V1D, ATP8B4, BCL6, BSPRY, BZW1, C2CD2, C8A, CAPNS1, CASP3, CD47, CD86,
CENPA, CES3, CLEC1B, CLSTN1, CNOT4, CNTLN, COA1, COX5B, CRK, DAXX, DDOST, DDX5, DEGS1, EED, EIF4EBP1, ESS2, FBXO11, FEV, FGFR2, FHL1, GABRG2, GNAS, GNPDA1, GPRC5B, GUCY1A2,
H2AC6, IKBKB, IKBKE, JMJD6, KYAT3, MAPKAPK2, MICALL1, MYL9, RPL39L, SMC4, STAT5B, TIMM17B, ZSCAN2
